Gene set: Anastrozole_SW 1271
Species: Homo sapiens
Database: Harmonizome dataset Tahoe Therapeutics Tahoe 100M Perturbation Atlas
Description: Anastrozole perturbation in SW 1271 cell line (Tahoe Therapeutics)
Set type: drug perturbation
Association: gene-drug perturbation associations by differential expression of gene following drug perturbation
Measurement: gene expression by RNA-seq

Increased expression (100):
MACF1, CD44, MYH9, SLC38A2, LOC112694756, DST, PKM, BIRC3, SVIL, HSP90AB1, PALM2AKAP2, CRIM1, ANGPTL4, RIGI, HIVEP2, AHNAK, LDHA, HNRNPU, ITGB1, ITGA2, SMAD3, ASPH, MBNL1, HSP90AA1, FNDC3B,
AKAP12, MBNL2, SPTAN1, PRSS23, ABL2, TXNRD1, MSN, JMJD1C, TPI1, SQSTM1, LMO7, SET, EIF1, ASAP2, EIF4G3, MAP4K4, GOLGB1, ANO6, HSPA8, AHNAK2, NFE2L2, DDX5, ELL2, BHLHE40, ENO1,
HNRNPA2B1, TRIO, PLEC, FBXL7, ANXA1, BOD1L1, NEDD4, ATXN1, LRPPRC, ATM, TPM3, IGF2BP2, TES, JUN, NFAT5, BCAR3, BDP1, SUN1, YWHAZ, PPFIBP1, FMNL2, PPP1R15A, NR3C1, AKAP13, SDC4,
DSCAM, NUMA1, RAD23B, BICD1, NFE2L1, SRRM2, XRN2, RNF145, CSNK1A1, EIF4G2, BAZ2B, TM4SF1, EXOC4, PYGL, UBR4, DYNC1H1, BIRC6, ITPRID2, TUT7, MAP1B, FLNB, YWHAE, EGFR, SIK2, IPO7

Decreased expression (100):
PTMA, GNAS, TRA2A, PHLDB2, GAPDH, MCTP1, RPLP1, POLR2A, HMGA2, TAF1D, DLG1, NDRG1, SCFD1, SERPINE2, RAB7A, CDH4, SNX14, EGR1, KMT2E, ANKHD1, UBE2E2, ANKRD17, VCL, RPL31, ARMH4,
RPL27A, CELF1, ENO2, SLC25A37, RPL35A, HSPA5, RPS23, ZCCHC7, IER3, DNER, NPAT, TNRC6B, SREK1, TRA2B, ARHGAP26, RPL15, NCOR1, GPC6, FTH1, ZMYM2, POTEF, ST3GAL3, NAMPT, IGF2, POM121C,
ANKRD12, TANC2, HS2ST1, SS18, ZNF721, FAM13B, RPS15, FOXO3, TBL1XR1, MED17, TRPC4AP, RPL37A, RPL5, RPL37, RPL30, RNF168, SRP54, TMSB10, DDX17, RPL36, YAP1, ARID2, HYCC1, RPL36AL, PCNX4,
BASP1, AGAP1, AHCTF1, OASL, RBM27, RAB3GAP1, APOLD1, STPG4, TSC22D1, RAB6A, LAMA5, NKTR, PTK2, SIPA1L3, SNX3, SAFB2, IFRD1, XPO1, UBP1, N4BP2L2, PEAK1, FN1, ZBTB10, COX16, FGGY
